Organism: Homo sapiens
Source: Enrichr library LINCS L1000 Chem Pert
Set type: genes differentially expressed after treatment with a drug or compound
Resource: https://clue.io/

Up-regulated or higher (60):
AASS ABCA4 ABCC6 ABCD3 ACVR1 ADH5 AP3S2 ARL6IP1 BIRC2 BRAP CAPN10 CARMIL1 CBLB CCL25 CCR9 CD300A CDC27 CDKN1B CEP76 CLDN7 COLGALT2 CPD DCAF11 DICER1 DLEC1
DNPH1 DPY19L2P2 EDEM1 EPM2A ERAL1 FAIM FEV FLJ42627 GADD45B GLP2R GM2A GRN GTF2H3 HNRNPUL2 IFT122 IL13RA1 JPT2 KNL1 KNOP1 LAP3 MFNG NKAPD1 NMT1 NPHP4 OAS1
PLCE1 PPP1R17 PRKCI PTN RHOV SIRT3 SLC5A6 SMYD3 TLCD3A ZC3H7B

Down-regulated or lower (39):
EIF4B, NPRL3, DUSP4, SLC26A1, GPR137B, AAK1, RECK, ARTN, FBLN1, DPM3, ERG, SNTB2, ABCA5, GATA3, APMAP, ACKR4, HSPH1, AKAP13, ATP6V0C, CEP135, GINS2, L1CAM, SOS2, HLA-DRA, FPGS,
GINS3, TMT1A, BUB1, INO80B, CDC14B, LAMB4, HEY1, ENPP1, ATP6V0E1, DNTTIP2, TMEM230, DAXX, PLK1, STX1A

Gene set: CPC010 HEPG2 6H-BRD-A61825514-10.0
